Blebbistatin
Homo sapiens, Enrichr library LINCS L1000 Chem Pert Consensus Sigs

Set type: genes differentially expressed after treatment with a drug or compound
Resource: https://maayanlab.cloud/sigcom-lincs/#/Download

Up-regulated or higher (246):
CA12, COL4A5, ERGIC3, SMOX, PAMR1, ARHGEF3, SALL2, PSMB8, CCNG2, RNF167, POLG2, CYP1B1, NDP, HNMT, NR2F6, CARM1, GRIA2, PLXNB2, SALL1, HEY1, GALNT12, ANO1, AKR1C1, ABCG2, B4GAT1,
ECM1, BTBD3, CXCL6, HOXA10, FOXG1, PDGFD, KYNU, PLK1, SLC2A10, KRT19, PDGFRA, CYBA, LDB2, ID1, HGF, DIXDC1, ARHGEF6, SCPEP1, CTSC, PTCH1, GMDS, TNFAIP6, SLC39A8, ARHGEF2, SEMA4C,
PLAAT4, ZMYM2, CD14, ZCCHC24, EPHX1, TGIF1, LRRC17, PROM1, AGR2, CBR3, S100P, ALDH1A3, PDIA3, THYN1, MAOA, FRZB, FOXA1, OGN, COL15A1, PLEKHA5, SYT1, ENPP1, ABCA1, LAMA4, TMT1A,
CPE, FKBP2, KEAP1, BSG, BCL3, ITM2C, NR2F2, HMOX1, PTEN, SULT1A1, NRP1, IGFBP4, MUC5B, TESC, SNX1, SOBP, MGP, SASH3, FXYD6, ABCG1, RAB13, LDLRAD4, MSX1, RAMP1, VCAN,
NPTX1, AKR1C3, TFF3, SLC35E2B, PCOLCE, THBS4, LMO4, PLPP3, SPARCL1, PBX1, ARL6IP5, KIAA0753, PTPRN2, MKNK2, PCSK1, BCHE, SEMA5A, ENPEP, GOLGA8H, LONP2, CALHM2, SIDT2, EDN3, OAS1, CDC20,
DCHS1, MAP2K6, SCAND1, PRG4, APLP2, MAFB, TSPAN7, ID3, STX1A, FOXF1, RNASET2, NOTCH3, OLFML2A, PLCB1, NR2F1, PTN, AKR1C2, OSR2, LAMB1, ABCA8, HES1, SELENOP, FADD, RAP1GAP2, DNAJC12,
MAN1C1, SERPINF1, ESR1, RGS5, ISLR, TFPI2, SOX4, PDIA4, SYT17, PDE8B, TGFB3, LTBP3, HSD17B11, GATA2, ZMIZ1, TCIM, DHRS3, ATXN1, TENT5A, SCG3, ARHGEF40, ATP9A, NPY1R, TFF1, BMPR1A,
MARCKSL1, CES1, KANK2, GAP43, FCGRT, TPBG, C1S, PARP4, GNAS, PSD3, RBP1, INTS8, SMAD3, SATB2, RIN2, OLFM1, ADAMTS5, IQGAP2, RBM47, VPREB1, ACTG2, CCNF, SPRED2, CDKN1B, PIK3R3,
RARRES1, CFI, PMEPA1, EFHD2, TFPI, PDZRN3, CD99, ID2, GPM6B, DDIT4, ALDH1A2, TLR4, KMT5B, MAT2A, A2M, IGFBP5, COL4A6, EDNRA, MYLIP, HMG20B, IGFBP6, MYH11, HSD17B2, PDE4D, FANCL,
CSGALNACT1, WNT5A, FOXO4, BRD3, ACAT1, TOP1, SLC25A37, LMO2, CD163, SESN1, GBP2, ANGPTL2, CCR1, LPAR1, BST2, CD93, IDH1, IGF1, WWTR1, TNFRSF1A, SFRP1

Down-regulated or lower (243):
HDAC9 PMAIP1 TSC22D2 ELN FOXO3 NEDD9 CD69 COL11A1 NIP7 FCER1A LEPR TPD52 JUN FILIP1L SIK1 PIM1 MAFF DSC2 FLG MICA SCD S100A8 JMJD6 CAVIN1 NEDD4
LTF ACAT2 EMP1 PVR CLDN1 G3BP1 SLC25A32 TUFT1 PLK3 AMOTL2 LAMP3 HIGD1A LSS FOLR1 ARHGAP5 CTPS1 CD52 RRAGD SAMD4A LRRC15 GBP1 TCEAL9 TUBB2A NSG1 CD2AP
LDLR CYP4B1 CAP2 DKK1 CCN3 IRF6 RHOB SLC25A4 CHI3L1 CRY1 INHBA YRDC ARNT2 TFRC PUM3 PEA15 SDC1 GADD45A TSC22D3 P3H2 ENO2 GAS6 DHCR24 CYP51A1 RBM3
CAV2 PPRC1 STK38L PXDC1 KLK6 MME CYCS TEAD4 OGFRL1 RRS1 FDPS FUT1 ITGBL1 OXSR1 KLK7 DSC1 CD55 HBEGF IL7R EZR DOK5 KRT34 THBS1 HMGCS1 SERTAD2
MCL1 CYB5A SC5D SERPINB7 SUCO TGM1 CCN2 KCTD5 BNIP3 PHLDA2 PAWR SQLE DEPP1 SORBS2 FOSL1 MYO1B PSMG1 EXT1 ETS1 ZBTB18 GLS NPC1 DLC1 KCNS3 SELL
ORC1 SLC7A1 AK4 LGR5 RAB32 CRYAB PPP1R15A SGK1 KANK1 BTG3 EFEMP1 KDELR3 EPHA2 CRIM1 FST COQ10B PPP1R13L OSBPL10 ARID5B ZBED2 NR4A1 ZFP36 EDN1 PTX3 AGTR1
RRP12 BEX4 RCAN1 LMCD1 RRAGC DHCR7 SRSF7 INSIG2 ANOS1 ATG101 ATP7A KLK5 HLA-DPA1 DDX21 ANXA3 SERPINE2 LPIN1 ARL4C KLF2 KLK10 BIRC3 SULT1C2 F3 RGS1 MYBL1
PEG10 SERPINB2 LDHB ARHGAP29 ELOVL5 UPP1 KLF6 TIMM17A PTGER4 INSIG1 SFTPC PTGS2 ANXA1 LRRC59 RPL10 HSPA4 TCL1A IDI1 NMT2 CD40 HLA-DQA1 HACD1 GRAMD2B TM4SF1 PLA2G15
MYO1D GADD45B DSG1 CEMIP TNFRSF12A L1CAM PAK1IP1 ST6GALNAC5 KRT14 RRP15 CLIC5 ADM SLC19A2 MSMO1 PGGHG PSG5 DNAJC6 KRT23 CNN3 SLC31A2 DUSP14 FOSB SYBU ALCAM RRAS2
DUSP5 UGCG KLK8 CYB5R1 MYC ATF3 LOX RGCC KLK11 FOSL2 GOLT1B DNM1L LCN2 EGR1 FHL2 ABLIM1 COBLL1 SERPINE1
